# CPC010 HEPG2 6H-BRD-K43782924-10.0

Organism: Homo sapiens
Source: Enrichr library LINCS L1000 Chem Pert
Set type: genes differentially expressed after treatment with a drug or compound
Resource: https://clue.io/

Up-regulated or higher (78):
- AASS (aminoadipate-semialdehyde synthase)
- ACSBG1 (acyl-CoA synthetase bubblegum family member 1)
- ADAMTS7 (ADAM metallopeptidase with thrombospondin type 1 motif 7)
- AGO2 (argonaute RISC catalytic component 2)
- AKR1A1 (aldo-keto reductase family 1 member A1)
- AKR1C3 (aldo-keto reductase family 1 member C3)
- ALDH3A1 (aldehyde dehydrogenase 3 family member A1)
- ALPL (alkaline phosphatase, biomineralization associated)
- APBA1 (amyloid beta precursor protein binding family A member 1)
- APOE (apolipoprotein E)
- ARIH1 (ariadne RBR E3 ubiquitin protein ligase 1)
- ASAP2 (ArfGAP with SH3 domain, ankyrin repeat and PH domain 2)
- ATP11A (ATPase phospholipid transporting 11A)
- ATP5F1D (ATP synthase F1 subunit delta)
- BCL2L10 (BCL2 like 10)
- BMP10 (bone morphogenetic protein 10)
- C1orf35 (chromosome 1 open reading frame 35)
- CALU (calumenin)
- CANX (calnexin)
- CAPN10 (calpain 10)
- CARMIL1 (capping protein regulator and myosin 1 linker 1)
- CCDC25 (coiled-coil domain containing 25)
- CCKBR (cholecystokinin B receptor)
- CCL5 (C-C motif chemokine ligand 5)
- CD6 (CD6 molecule)
- CDH3 (cadherin 3)
- CGREF1 (cell growth regulator with EF-hand domain 1)
- CLCA2 (chloride channel accessory 2)
- CLDN15 (claudin 15)
- CTRL (chymotrypsin like)
- CYP51A1 (cytochrome P450 family 51 subfamily A member 1)
- DERA (deoxyribose-phosphate aldolase)
- DMWD (DM1 locus, WD repeat containing)
- DTNB (dystrobrevin beta)
- EHMT1 (euchromatic histone lysine methyltransferase 1)
- EPB41L3 (erythrocyte membrane protein band 4.1 like 3)
- EPOR (erythropoietin receptor)
- ERG (ETS transcription factor ERG)
- FBXO9 (F-box protein 9)
- FERMT2 (FERM domain containing kindlin 2)
- FEZ2 (fasciculation and elongation protein zeta 2)
- FNDC3A (fibronectin type III domain containing 3A)
- FOXF1 (forkhead box F1)
- FRMPD4 (FERM and PDZ domain containing 4)
- GAPDH (glyceraldehyde-3-phosphate dehydrogenase)
- GPNMB (glycoprotein nmb)
- GTSE1 (G2 and S-phase expressed 1)
- HDAC6 (histone deacetylase 6)
- HIGD1B (HIG1 hypoxia inducible domain family member 1B)
- HUS1 (HUS1 checkpoint clamp component)
- IFNGR1 (interferon gamma receptor 1)
- IL12A (interleukin 12A)
- INF2 (inverted formin 2)
- ITGB3BP (integrin subunit beta 3 binding protein)
- JAK3 (Janus kinase 3)
- JPT2 (Jupiter microtubule associated homolog 2)
- KIF5C (kinesin family member 5C)
- LAP3 (leucine aminopeptidase 3)
- LSM14A (LSM14A mRNA processing body assembly factor)
- MAP3K12 (mitogen-activated protein kinase kinase kinase 12)
- MLX (MAX dimerization protein MLX)
- MRM2 (mitochondrial rRNA methyltransferase 2)
- MRPL11 (mitochondrial ribosomal protein L11)
- NPR2 (natriuretic peptide receptor 2)
- NSUN5P1 (NSUN5 pseudogene 1)
- OR2W1 (olfactory receptor family 2 subfamily W member 1)
- PAGR1 (PAXIP1 associated glutamate rich protein 1)
- PEA15 (proliferation and apoptosis adaptor protein 15)
- PON1 (paraoxonase 1)
- PYGL (glycogen phosphorylase L)
- REEP5 (receptor accessory protein 5)
- SH3BP5 (SH3 domain binding protein 5)
- SLC14A2 (solute carrier family 14 member 2)
- SLC5A6 (solute carrier family 5 member 6)
- SMC1A (structural maintenance of chromosomes 1A)
- TAX1BP1 (Tax1 binding protein 1)
- TGM3 (transglutaminase 3)
- ZXDC (ZXD family zinc finger C)

Down-regulated or lower (37):
ATXN7L1 IFNA2 BET1 CCND3 FBXO11 IGFBP1 CUL9 CHD3 CTSE ARIH2 L1CAM GATA3 CNOT8 APLNR GBE1 OXCT1 GNPDA1 PLK1 MOG ADCY9 AK2 CASKIN2 GRK6 ELF5 SFRP1
P2RY13 MELK CCNC NUP153 AJAP1 FLAD1 FBXW4P1 DHRS2 DNMT1 DUSP1 AKR1C1 ATOX1
